Gene set: BRD-A19500257_geldanamycin_HCC15_6.0_h_10.0_um
Species: Homo sapiens
Database: Harmonizome dataset LINCS L1000 CMAP Signatures of Differentially Expressed Genes for Small Molecules
Set type: small molecule perturbation
Association: gene-small molecule associations by differential expression of gene following small molecule perturbation
Measurement: gene expression by L1000 assay

Increased expression (64):
GUSBP11, H3C10, P4HA2, IGKV4-1, DNAJB2, TP53I3, HLA-DQB1, PLEKHM1, QPRT, TMEM97, HSP90B1, HSPA6, VTCN1, ENC1, EFEMP1, TFRC, SERPINH1, MZB1, CLC, ENPP2, CACYBP, DNAJB9, RNASE1, EIF2AK3, 1060P11.3,
SDC1, IGL, NR2F6, BPI, JCHAIN, SSBP2, RGS2, HERPUD1, IGLL3P, LGALS4, HSPA1A, GSTT1, KRT19, PTGER4, CHI3L1, MGAM, ALDOB, CHORDC1, PTGIS, CDC42, ADA, SRSF6, OLFM4, SELENOP, IGLV2-23,
IGHM, SST, DNAJB1, HLA-DQA1, SPINK1, HSPB1, H1-2, MAPK13, IGKV1-5, IGLJ3, HSPH1, BAG3, EPAS1, CASP7

Decreased expression (26):
- ARL4C (ARF like GTPase 4C)
- C2CD5 (C2 calcium dependent domain containing 5)
- CAST (calpastatin)
- CDH2 (cadherin 2)
- DUSP4 (dual specificity phosphatase 4)
- ECM1 (extracellular matrix protein 1)
- GOLGA8A (golgin A8 family member A)
- GRB14 (growth factor receptor bound protein 14)
- HES1 (hes family bHLH transcription factor 1)
- IER3 (immediate early response 3)
- IGF1R (insulin like growth factor 1 receptor)
- MARCKS (myristoylated alanine rich protein kinase C substrate)
- MPPED2 (metallophosphoesterase domain containing 2)
- NLRP2 (NLR family pyrin domain containing 2)
- NOLC1 (nucleolar and coiled-body phosphoprotein 1)
- NR2F2 (nuclear receptor subfamily 2 group F member 2)
- PBX3 (PBX homeobox 3)
- PHLDA1 (pleckstrin homology like domain family A member 1)
- PIP (prolactin induced protein)
- PODXL (podocalyxin like)
- PSPH (phosphoserine phosphatase)
- S100A2 (S100 calcium binding protein A2)
- SCD5 (stearoyl-CoA desaturase 5)
- TIPARP (TCDD inducible poly(ADP-ribose) polymerase)
- ZBTB20 (zinc finger and BTB domain containing 20)
- ZNF185 (zinc finger protein 185 with LIM domain)
